Gene set: Lxr Agonist T0901317 Intestinal GSE110528 1
Species: Mus musculus
Database: Enrichr library RNAseq Automatic GEO Signatures Mouse
Study: GSE110528
Set type: genes differentially expressed between conditions of a GEO RNA-seq study

Up-regulated or higher (250):
Naip1 Osbpl9 Soat1 Gsta1 Htatip2 Gsta2 Rps12 Trdmt1 Pex11a Cyp2c66 Rnase4 Mroh2a Plekhh1 Ugt2b5 Pxmp4 Hsd17b11 Sod1 Dppa5a Srebf1 Ppp2r5c Lpcat3 Pgm2 Acadvl Trim38 Cyp4a10
Pwwp4a Psmd4 Slc35e3 Alas1 Prrg4 Rnf145 Trim13 Zcchc2 Atp13a3 Gsta3 Abcg8 Abca1 Psma3 Cpox Mthfd2 Acot3 Acss1 Tsku Scd2 Adamts15 Plin2 Aldh1a7 Hmgcs2 Reg3b Gm16867
Yars1 Cyb5a Cth Nkain1 Fabp2 Sltm Akr1b8 Gsta4 Strap Ehhadh Tomm70a H2-Q10 Gstm2 Ereg Ces1e Cat Bkgd Acaa2 Ugt1a1 Mgst2 Slc20a1 Acot1 Plscr1 Hjurp Pank3
Maco1 Aldh3a2 Tbc1d31 Psma7 Unc93a Gclm Timcc Scd1 Aldh1a1 Dbi Got2 Acox2 Aqp11 Decr1 Rnf121 Retsat Mfsd2a Ugdh Rundc3b Akr1c19 Rab5if Ncald Pmm1 Vcp Slc25a33
Fabp1 Gsta5 Nars1 Papln Pcyox1 Pir Hadha Mrpl32 Abcg5 Abhd6 Nudt9 Mgst1 Acsl3 Maml3 Utp14b Mgst3 Gstm7 Litaf Sptlc2 Cd38 Slc35d1 Ces1g Bri3bp Hsd3b2 Acaa1b
Mlkl Cbr3 Saraf Cyp3a25 Etnk1 Frrs1 Ccdc88c Reep6 Hsd17b13 Hadhb Abcg1 Gm15368 Gstm3 Fmo5 Def8 Anxa13 Abcc2 Tars1 Il18 Hif1a Cops5 G6pdx Slc6a5 Elovl5 Slc22a13b
Aars1 Acacb Foxo1 Prss8 Slc16a13 Por Mtch2 Flvcr1 Tmem135 Sdad1 Slc5a4b Bcl2l15 Nqo1 Idh1 Flvcr2 Taf1d Mapre2 Hsdl2 Psma5 Gclc Acot2 Degs1l Slc25a20 Rab9 Eci2
Gstm6 Esd Acadl Ppcs Ces2a Dync2li1 Ephx1 Ak2 Hsd3b3 Cert1 Paqr7 Tex12 Gal3st2b Klhdc10 Tifa Psmd1 Fut8 Vps13d Ppp2r2d Ugt1a9 Gstm1 Cyp2c29 Cyp3a11 Tgoln1 Dhrs4
Elmod3 Rab30 Me1 Cpt2 Mtarc1 Muc3a Adh1 Cpt1a Acot4 Insig1 Xylb Mims1 Acox1 Ang Ces1f Ddhd2 Abcd3 Ighv1-74 Slc6a6 Hsd17b4 Ctla2b Cbr1 Hprt1 Bco2 Spmip3
Ptges3 Ugt2b36 Plaa Gsr Tmem238l Slc25a37 Gmfb Cyp4b1 Gstm4 Mylip Rgn Hpgds Ppara Rbm3 Bnip3 Rhbdd2 B4galt6 Reg3a Adprhl1 Usp43 Ttc39b Mid1ip1 Ces2c Cars1 Spata6l

Down-regulated or lower (250):
Dmpk, Fzd1, Smad7, Jph2, Castor2, Frem2, Tppp3, Dlg2, Syngr3, Mrgprf, Actg2, Rcan2, Tns1, Frmpd1, Hand1, Pgm5, Thbs4, Ryr2, Ptger4, Cdc42ep3, Art3, Mylk, Nxn, Rfx2, Pdlim3,
Grem2, Pcp4, Col8a2, Rras, Flnc, Slco2a1, Coxfa4l3, Grem1, Frmd6, Nkd1, Tmem47, Foxd3, A530084C06RIK, Cnn1, Myh11, Stum, Slc6a8, Fermt2, Cryab, Kcnip2, Epha2, Sncg, Ctnna3, Gja1, Kcne4,
Mbl2, Egr1, Ndn, Sntg2, Muc13, Hdgfl3, Dgkb, Pdlim7, Prnp, Eml1, Faim2, Map7d1, Mpdz, Sema7a, Eepd1, Gfra2, Sema3c, Tgfb1i1, Fos, Ttll7, Lmod1, Tnxb, Rcan1, Synpo2, Angptl1,
Apc2, Flna, Bco1, Nkx3-2, Tgfbi, Rbm24, Myl9, Tpm1, Nt5e, Igfbp5, Trp53inp2, Prkar1b, Msrb3, Ptpre, Atp2b4, Rims1, Slc37a1, Inka2, Postn, Gucy1b1, Rbpms, Hspb6, Hspb8, Slc25a23, Slc24a3,
Cavin1, Dpt, Mamdc2, Ptn, Gpr37l1, Tpm2, Six5, Tubb3, Scg2, Clmp, Sqle, Rgs7bp, Kcnh2, Pax8, Mfhas1, Smpdl3b, Wasf3, Mmp17, Ogn, Ldhb, Chrdl1, Cpe, Aoc3, Zbtb47, Psd,
Colec10, Ntn1, Ptpn14, Abi3bp, Dio1, Rgma, Slc44a4, Cped1, Meis1, Anxa11, Popdc2, Cav1, Cldn22, Irag1, Tm6sf1, Pbxip1, Tspan2, Fbxo32, S100a14, Adamts8, Rbpms2, Rgs5, Lrrc10b, Chrm2, Relb,
P3h2, Dnajb5, Hhatl, Eef1a2, Coro1b, Spock2, Plekhn1, Pam, Ak1, Csrp1, Cldn23, Pcsk1n, Gdf10, Sult4a1, Ankrd37, Hmcn2, Fzd7, Igfbp4, Slc8a1, Tshz2, Tspan18, Apol10a, Slc10a4, Kcnn3, Stmn2,
Trps1, Tinagl1, Lrrn2, Ppm1e, Sspn, Des, Nsmf, Smad9, Mab21l2, Slc25a4, Phox2b, Adcy5, Prelp, Mtss2, Lgi2, Cyp51, Syt1, Nsg2, Nrp2, Slc34a2, Optc, Cacna2d1, Hsph1, Synm, Srpx,
Speg, Sesn1, Lamb2, Uchl1, Foxq1, Wscd2, Pcdhga2, Shisal1, Noct, Casq2, Hspb1, Tagln, Sh3bgr, Pdzrn3, Ppp1r12b, Kcnb1, Tmod1, Sparcl1, Fgf13, Ckm, Niban1, Crtac1, Crybg2, Acta2, Klhl23,
Nynrin, Sv2a, Jun, Cap2, Adgra2, Hbegf, Slc22a17, Unc5b, Angptl2, Stk10, Prph, Abcc9, Smtn, Mgp, Plod2, Gpr85, Myom1, Ccl24, Cend1, Gnao1, Cald1, Marveld1, B4galt2, Gas1, Cd59a
